CPC011 VCAP 24H-diphenoxylate-10.0
Homo sapiens, Enrichr library LINCS L1000 Chem Pert

Set type: genes differentially expressed after treatment with a drug or compound
Resource: https://clue.io/

Up-regulated or higher (21):
NAXD CPS1 APOE HTR5A IL1B ZNF821 PROS1 DUSP3 CHRDL1 GABRG2 CTBP2 RNMT RPL18 GMIP ZNF83 LYRM1 MAPKAPK5 FOLH1 ABL1 ALDH3B1 ANKRD12

Down-regulated or lower (43):
AAGAB, ABHD4, ALDH6A1, ANK1, AOX1, APOE, ASAH1, ASGR1, ATRX, BMP2, BTF3P11, BZW1, C1orf116, CASP1, CCND2, CEP104, EHD1, EI24, ELF5, EML3, ENPP1, FEZ2, FKBP4, H2BC4, HMBS,
INF2, ING1, INKA2, IPPK, KLHL27, LDAH, MYDGF, NPC1, ODR4, P4HA2, PLA2G2E, RAD50, SIRAL2, SPICE1, SZRD1, TAF1A, TAFAZZIN, TUBB6
